Organism: Homo sapiens
Source: Harmonizome dataset CM4AI KOLF21J CRISPRi Gene Perturbation Atlas
Set type: gene perturbation
Association: gene-gene perturbation associations by differential expression of gene A following perturbation of gene B
Measurement: gene expression by RNA-seq

Increased expression (224):
CFHR2 EPPIN HES7 SERPINE1 HORMAD1 UNC13C PKD1L1 LRRC14B GJB3 DSG3 MANSC4 ZNF662 ZFP57 MUC6 MYT1L ZACN PDE6A USP29 AKR7L SCG2 ADGRE5 IGFL3 FABP1 ZEB2 NNT
OLFM4 SLC30A4 DPPA3 LRRIQ4 S100A1 COL15A1 SPINK13 RFX6 RNF8 SLC44A1 JCHAIN ATP1A4 KCNE4 SMIM5 PARP10 SSTR5 PLXNB3 C16orf89 THRSP ZNF793 NOTUM PTGER1 PTGER4 OR2AJ1 GLRA3
SLC22A9 NTRK1 C17orf114 ST6GALNAC2 APOBEC3A TMPRSS7 OR1C1 DOK7 TSPAN1 ARL14EPL SDR16C5 MS4A5 CNTN3 YIPF7 PTH1R GIPC3 C17orf113 SRARP PPDPFL GARIN6 GARIN1A UPK3BL1 DEPP1 MYOCOS CCDC9B
VSIR DYNAP DLK2 TOX3 CHRD EIF4A2 HDC ELAVL4 SPDYE6 FRMD5 FPR1 FAM3D P2RY8 OVGP1 AMBP AKR1D1 CATSPER3 ABCB11 ASIC4 LRRC71 LRRC70 BARX1 BARX2 GLIPR1L2 FOXI2
NHLRC4 MSX1 WEE2 ZNF132 CRYBB3 DGCR6 PCP2 IL21R KAZALD1 WFDC9 HPD NPFFR1 C11orf16 KCNF1 AQP3 RSPH10B2 GAGE10 DNAJB13 SMAD9 CT55 LRTM2 CERKL PSMD7 EFCAB8 SV2C
HCRT POU2AF1 FIBIN C22orf42 CD24 CCNI2 SLC25A34 C1orf105 PAQR9 SERPINB3 LMX1B CXorf58 DRC7 SLC18A1 CTRB1 UBXN10 PCDHGA2 ISL2 TEKT3 ACY1 ITGAL EGR2 KLK7 PIP PLA2G12B
SIGLEC15 LRRC24 KCNK9 PRR15L C9orf50 PODN PAQR6 MMP1 RERGL CYP4B1 EFR3B APOL1 AREG SLC51B SNTN LGALS14 ISLR2 ICAM4 TAS2R46 TMIGD3 ACSM1 ALDH8A1 PCDHGB5 PDCL2 CCL24
KIAA1755 TMEM132D SLC22A7 KCNK4 MBOAT4 DDX53 KRT17 PDCD1 TSPAN32 HSF4 TMPRSS12 SET CEACAM16 UNC45A VPS51 GRM2 RO60 SLCO2B1 TMEM191C KREMEN2 TMEM130 RHBDD1 C12orf56 SLC2A13 PFDN5
C8orf88 PCGF5 SNTG2 PUM3 NSUN4 ALAS1 CMC4 CEP192 SNRNP200 RAB20 ZNF444 STOX1 GTF2E1 NLGN3 KMT5C OAZ1 C12orf42 LRRC34 CSTF2T AASDHPPT HLA-B PCGF6 RRBP1 TTLL6

Decreased expression (103):
ARTN ZNF45 ASB18 PLK3 SH3GL3 ANKRD46 GALE CUEDC2 PLSCR1 LCA5L DFFB UNC93B1 AURKC PYGM TESK2 TUSC1 SNN G3BP2 KLRD1 CCDC192 GDPGP1 GRAMD2B F3 SNX27 CLDN4
CCDC14 NEIL1 ACTRT3 TIRAP ADAMTS9 SCARF1 AK8 ZNF84 FBXO42 PROK2 PMP22 LRRC59 GUF1 TBC1D28 ATP13A4 SPNS2 TMEM217 KLK4 PIGX ABCC9 ITM2A FAM219B RPS21-DT GHR ARG1
ALDH3B1 ANO10 F11 SPMIP8 DCAF12L1 CD101 C9orf43 AQP4 OOSP1 IDI2 NXPH3 SLC22A4 PRSS3 TSLP OSGIN2 SUGCT GOT2 FOXK2 FASN SLC25A32 SHISAL2B SREBF2 TMEM38A TPD52 HP1BP3
FICD NSD2 MGARP SLC2A6 SMARCC2 SLC26A8 ZNF540 FGF22 RADX PIWIL2 CLN6 VMAC ZER1 C15orf61 BRD10 SHANK1 GDPD2 PAPPA CFAP410 ACADL ANO9 SLF1 TRMT1L FGFR4 SMARCE1
EML5 DGKG RFWD3

Gene list: MBTPS1
membrane-bound transcription factor peptidase, site 1. This gene encodes a member of the subtilisin-like proprotein convertase family, which includes proteases that process protein and peptide precursors trafficking through regulated or constitutive branches of the secretory pathway. The encoded protein undergoes an initial autocatalytic processing event in the ER to generate a heterodimer which exits the ER and sorts to the cis/medial-Golgi where a second autocatalytic event takes place and the catalytic activity is acquired. It encodes a type 1 membrane bound protease which is ubiquitously expressed and regulates cholesterol or lipid homeostasis via cleavage of substrates at non-basic residues. Mutations in this gene may be associated with lysosomal dysfunction. [provided by RefSeq, Feb 2014] (NCBI Entrez Gene Database, 8720)
